# R-atenolol-2496

Organism: Homo sapiens
Source: Harmonizome dataset CMAP Signatures of Differentially Expressed Genes for Small Molecules
Set type: small molecule perturbation
Association: gene-small molecule associations by differential expression of gene following small molecule perturbation
Measurement: gene expression by microarray

Increased expression (99):
A2M, ABCA2, ABHD6, ABTB2, ADCY9, ADGRL2, ALDH1A3, ALOX12P2, APOBEC3G, AQP1, ATF7, CACNB1, CAPN9, CFAP69, CKM, CNOT9, COXFA4L2, CPN2, CREM, CRHR1, CYTH1, DIMT1, DKK3, DNAJC4, DNASE2B,
DRD5, EDNRA, EFNA5, ELL, ELOA2, FBXO2, FER, FLOT1, GABRB2, GATA3, GCH1, GNA11, GPC1, HIC2, HOXA4, HPCAL4, HTR2B, INE1, IQCK, ITGA2B, KCNS1, KIF1A, KIF3A, KLF3, KLK1,
KSR1, LINC00216, LINC00652, MAU2, MT3, NFKBIB, NRP2, PDE8B, PPFIA3, RAB11B, RANBP1, RASGRP2, RPS4Y1, RUBCNL, SCN10A, SH2D1A, SH3TC1, SLAMF7, SLC49A3, SLC67A1-AS, SLC6A6, SLCO2A1, SNAPC2, SNAPC5, SPART,
SPDEF, SRPX, SSH3, SSTR4, STX2, TCF3, THSD7A, TMPRSS15, TMT1A, TNFRSF4, TP53TG1, TPMT, TTC38, TXNRD3, WHRN, WSCD1, XPNPEP1, ZBTB17, ZBTB38, ZNF154, ZNF185, ZNF76, ZSCAN18, ZXDB

Decreased expression (100):
RAB3A, ICAM5, C1orf56, TIMM50, MDM4, STAG3L4, GPR85, SLC3A1, ZNF747, IFI6, ADGRE1, TMEM115, TNFRSF10D, AAAS, DNM3, ASPSCR1, AMDHD2, BNC2, DYNC2H1, GAREM1, TRPV1, MUL1, FKBPL, DGKG, TRIM36,
IMPDH1, CYP27B1, EFNA3, GRIP2, RSPH14, TMEM209, MLPH, CRELD1, ASPN, PITPNM1, ATP8B2, INF2, GIT1, PROS1, FBXO31, SLC66A1, ERN2, VASH1, TRANK1, CHST2, MED22, PIK3R2, PNOC, AP5S1, MINAR1,
FMOD, ALKBH4, TUBA4B, COQ6, S100A12, ZNF225, PRMT7, USP19, BTBD2, POLL, CCDC9, ENTPD7, JMJD4, SULT1A2, CYP17A1, MBOAT2, TIMP2, ARFGAP1, CD3D, KPTN, HRH2, FBP1, SLC7A7, PRELID3A, CHRNB1,
DOK5, CYP2W1, FAM131A, PYGB, CLIP2, PECR, NXPE3, RAB3IL1, RHBDF2, ACP6, A1CF, H4C5, CCDC69, ZNF862, SPINT1, DNMBP, FLT4, UCN, CDR2L, TNFSF14, SPATS2, CIDEC, GALK1, FAAP100, TMA16
